Organism: Homo sapiens
Source: Harmonizome dataset LINCS L1000 CMAP CRISPR Knockout Consensus Signatures
Set type: gene perturbation
Association: gene-gene associations by differential expression of gene A following perturbation of gene B
Measurement: gene expression by L1000 assay

Increased expression (249):
GPRC5A, NVL, OXA1L, ADI1, CXCL8, DEFB1, HLA-DQA1, CXCL1, WFDC2, S100A7, PI3, BPHL, RARRES1, PTGES, STEAP1, XPO7, GPX1, ELF3, MUC4, ALOX5AP, PDE4B, SLC39A8, MUC16, SELENBP1, DNAJC12,
PLAT, ESR1, UGT2B17, MSLN, TMEM230, TFAP2C, MUC5B, S100A9, DAZAP2, SLC26A2, ALDH3B1, ALDH1A3, CLCA4, MBOAT7, DDX11, PSCA, TOX3, ZNF185, IKBKE, CEACAM7, HLA-DPA1, TDP1, TLR4, BTG3, RGS4,
SLC1A1, S100A2, CLDN10, RNASET2, SLPI, FCGBP, SLC25A37, STMN2, UQCRC2, TSPAN1, WNT5A, MOXD1, TCIM, PLAAT4, REEP5, SCGB2A1, TNFAIP3, ZG16, CYCS, EMP1, UPK1B, PAMR1, EYA2, PCNA, ARHGDIB,
GULP1, CEACAM5, EIF4A3, SLC35A3, CD9, IL2RG, MLPH, CDC123, SLC22A4, EIF5, NRIP3, LPAR1, ACVR1B, AQP3, CNTN1, PLIN3, FAM171A1, PLBD1, ENO2, SNHG32, RPL10, TMPRSS4, CYP4B1, RANBP9, SKIC8,
PSD3, ENSA, SCNN1A, FA2H, FOSL2, ADAMTS1, GBP2, KRT15, GDI2, RPP38, S100A14, EPHB2, SHROOM2, LGALS13, RPP40, ATP10B, PTGER2, COL7A1, SPTSSA, MS4A12, TICAM1, BAG1, KYNU, FXYD3, SLC2A3,
SH2D4A, AGR2, MYLIP, COPS7A, SPON1, CSTB, FERMT1, SLC44A4, SPINK5, SNAP25, APEX1, CDH3, ATXN1, CLDN8, EPRS1, CASP7, CYP27B1, HSD11B2, IFITM3, IFITM1, ANO10, CETN2, CD55, OAZ1, TUBB2A,
EZR, MPZL2, BAMBI, DUSP2, PARD3, CYB5R2, POLE2, CS, SEMA4C, KCNN4, RAB25, BAZ1A, DET1, EHF, SATB2, DHRS9, KRT7, PAICS, PGD, MST1R, SRP72, TJP3, PIP5K1A, IFI16, PSME1,
JPT1, SEMA3B, SSR1, HNRNPF, SRGN, FBLN1, MAP2K6, UBE2E3, STC1, MUC1, TNFAIP2, CNIH3, SPARC, CHEK2, ZIC1, LUM, ASH2L, IL10RB, DLG5, TMPRSS2, IFT46, HOXB13, EIF3K, ALAD, UBE2NL,
MAB21L2, CLCA1, TMEM45A, IL1R1, CST6, NSF, IDH3A, NXPE4, CA12, MCL1, AUTS2, RNF11, SUSD4, IFITM2, NAT1, MYOF, MEIS1, PRPF4, ACTA2, RBM5, DVL3, MACIR, STAC, CD53, ABHD5,
TINF2, MRPL39, MAB21L1, SOX4, WDR26, EGR3, ADH1C, SMAGP, CARMIL1, PLAUR, ATRN, TMEM168, PPP3CA, SERINC5, CH25H, COL6A1, IMPDH2, HAUS4, LTBP1, B2M, RMND1, CD74, PRKAG1, KRT17

Decreased expression (250):
FHL1, RNF128, AZGP1, TNNT1, FABP4, CADM1, CRYAB, ALDH1A1, MYBPC1, TTN, NUSAP1, ACTA1, COQ8A, MYL2, CCL19, RNASE1, NFKBIE, CKM, AQP1, GPX3, CD36, BEX1, RTN2, PHACTR2, APOD,
STC2, ELN, ANXA4, VWF, PTP4A3, CAV1, GUCY1A1, TSPYL5, HHEX, PRR7, KRT23, ITGA7, PCP4, E2F2, CCNB1, CPA3, MTCL1, KLHL41, MYH2, CALB1, ABAT, TGFBI, NRCAM, TM4SF4, TNNC1,
TESC, ZBTB20, TMEM176A, KLK5, ZMYM2, KCNJ16, ENPEP, FILIP1L, AHDC1, SULT1C2, IFI6, LGALS4, ID4, DLK1, ARHGAP29, CLIC3, MYOT, SPINT2, RAB29, RASGRP2, CAVIN1, CAV2, ACTC1, XYLT1, CTSZ,
ZNF589, AKR1C3, MYBL1, COL4A3, DDAH1, GOLGA8H, SCD, IGF2BP3, FST, WARS1, CSRP3, SNX10, ARMCX1, G0S2, GBA1LP, PLS3, MGP, CASP10, HSPB7, RASGRP3, ENO3, FXYD6, IL17RB, ALB, FBXO11,
SERPINE2, TXNIP, STAB1, HSPG2, PLVAP, BEX3, TCF4, TPD52, SLN, DNAJB6, TGFB1, LGALS2, SAMD4A, PPP1R1A, PYGM, CHRDL1, ADGRL4, MAGEA4, P3H2, SLC17A3, USP48, DMPK, ZBTB16, TIE1, APOB,
MINK1, SCGN, TNNI2, C2CD5, CLU, SLC3A1, TAGLN, SDC3, CBS, TCEAL9, ACTN1, FGFR3, TGFA, CPE, MARCHF3, GNG11, PLOD2, IGFBP4, CYP1B1, CD40, MELK, DIO1, CA3, PDLIM7, PLA2G4C,
GSTA1, PARP8, PKP1, GGT1, BANK1, ABHD6, SLC2A2, SMPX, SLC7A1, SLC29A1, H2BC12, AOC1, ING2, ANK2, CD163, PLA1A, DSG3, SIRPA, MYL1, APOA1, REG1A, MAP7, CXCL13, PSTPIP2, CDKN2A,
AOX1, ADIPOQ, FXYD1, MRPL57, CLEC3B, PUF60, PLAAT3, ZBTB18, PPP1R16B, TARP, INSM1, HMGCS1, COXFA4L2, BGN, PIGB, ADCY2, ACKR1, ADGRF5, ENPP1, NAA40, ACSL1, TMSB15A, COX7A1, SLCO4A1, SLC38A1,
PTHLH, SUPV3L1, BCAT2, CLDN5, FABP7, TFEC, PDGFC, FAM169A, ACADVL, CDH5, DPP4, RADX, SYNM, LAPTM4B, SORBS1, TPST2, PRPF40A, XIC, ENPP4, KDM5A, MEOX2, CHN2, ALDOB, LRP2, ANPEP,
TIMM9, CACNA1A, SLC75A1, MMP7, SLC7A5, PDZK1, ATP8B4, CXCL9, LCP1, LDB3, TMEM176B, ACTN4, CD320, TFF3, DGKZ, ZNF165, GSTM3, ADIRF, GLS, PLPP1, PNISR, LYZ, LGALS1, CHD7, APOLD1

Set: SLCO1A2
solute carrier organic anion transporter family, member 1A2. This gene encodes a sodium-independent transporter which mediates cellular uptake of organic ions in the liver. Its substrates include bile acids, bromosulphophthalein, and some steroidal compounds. The protein is a member of the SLC21A family of solute carriers. Alternative splicing of this gene results in multiple transcript variants. [provided by RefSeq, Dec 2008] (NCBI Entrez Gene Database, 6579)
Link: https://ncbi.nlm.nih.gov/gene/6579
